Organism: Homo sapiens
Source: Enrichr library Gene Perturbations from GEO
Set type: genes differentially expressed after knockdown, knockout, mutation or overexpression of the named gene
Resource: http://www.ncbi.nlm.nih.gov/geo/

Up-regulated or higher (171):
COX8A, DBI, SDF2L1, RPL37A, EIF1, SH3GLB1, KRT18, TUBB, NDUFAB1, IQGAP2, TPT1, CRELD2, CDH2, XPO6, ASXL2, PPT1, COX6A1, PSMD6, DHRS2, TMEM50B, TASOR2, B2M, RPS15A, NBPF10, PSMB5,
TGIF1, TRIAP1, RAB5IF, H3-3B, RPL31, ITIH2, PMPCB, HYOU1, DDIT3, AARS1, GPC3, DRAM1, PON3, GOT1, RPL32, ACTB, JAG1, PPIA, HSPA5, HNRNPA1, ALB, PSME2, HSPD1, ATIC, MTX2,
ZFAND3, RPL7A, IRAK1, MAP1LC3B, RPS18, RPS13, IER3, SFN, PKD1P1, SETD5, EEF1A1, HERPUD1, TMEM126B, DDX21, ALDH2, AKR1B10, ID1, FTL, CCT5, TOMM34, NRDC, MRPL11, GAPDH, SND1, SLC20A1,
ODC1, EIF5, RPL18, SELENOF, HEATR1, RPS19, SETD1B, RPL41, GDF15, KCMF1, YWHAE, NOP10, DDRGK1, SLC12A7, AKR1C2, GCLM, CCL20, FAU, TMBIM6, RPS14, NACA4P, VDAC2, TRIB3, RPLP2, CAP1,
RAC1, TYMS, RPL23A, SLC7A5, RPL36A, UFM1, APOA2, S100P, HNRNPF, HMGB1, AFP, NBPF15, KPNB1, GLOD4, DPF2, RPF1, RPS8, SHMT2, RPS12, B4GALT3, UCHL3, DARS1, RPL38, PSME1, RPL35A,
RPL39, NBPF14, PTTG1, CHCHD2, TCEA1, EEF1A1P9, H3P6, TUBA1B, DNAJC2, HUWE1, RPS11, SNU13, SNRPD2, CORO1C, ABCC2, SERINC5, RPLP0P6, IMPA1, SRP19, NFE2L1, MLH1, NPIPA1, IFRD1, PHF10, RPS29,
S100A10, EEF1B2, RPL13A, SRP54, RPL5, TIMM10, SEC61B, HSP90AB1, AKR1C1, RPL3, PCK2, DHX32, RPS23, SLC2A1, RPS3, SRSF2, RPS6, SPAG7, UBC, SDF4, FN1

Down-regulated or lower (429):
A2M ABAT ACAT2 ACLY ACOT13 ACOT2 ACTG1 ACTR2 AGPS AHCY AHSG AKIRIN1 AKR1A1 AKR1C3 ALDH1A1 ALDOA ANP32B APOA1 APOC3 APOH APOM ARCN1 ARF4 ARPC1B ASGR1
ATP5F1A ATP5F1B ATP5F1E ATP5MC2 ATP5MC3 ATP5ME ATP5MG ATP5PB ATP5PD ATP5PF ATP5PO ATP6V0E2 AURKAIP1 BAG6 BANF1 BCAP31 BCL2L1 BEX3 C11orf58 CALM2 CAMK2N1 CANX CAPNS1 CAPZA1 CARHSP1
CCN2 CCNC CCNG1 CCT4 CDC123 CDC42 CDK1 CDK7 CEBPB CFI CFL1 CIDEB CKS2 CLIC1 CLTC CNBP CNIH1 CNN3 COA3 COX11 COX5A COX5B COX6C COX7A2 COX7B
COX7C CPB2 CPE CPNE1 CS CSDE1 CSNK2B CST3 CUTA CYB5R3 CYBA DAD1 DAP3 DCTPP1 DDAH1 DDB1 DDX1 DDX39B DDX5 DHCR24 DNAJA1 DNAJA2 DNAJB1 DNAJC7 DPM1
DPYSL2 DYNLL1 ECI2 EEF1G EEF2 EIF3CL EIF3L EIF4A2 EML4 ENO1 ENOPH1 EPCAM ERH ERP29 ESD ETF1 ETFB FAT1 FBL FDFT1 FGA FGL1 FNDC3B FTH1P5 GABARAPL2
GDI2 GGH GLDC GLO1 GLRX GLUL GMNN GMPR2 GNAS GNG5 GNPAT GOLPH3 GPI GPX1 GPX2 GPX3 GTPBP8 H1-0 H4C3 HAT1 HDAC2 HEBP2 HIF1A HIGD2A HLA-A
HMGA1 HMGA2 HMGN1 HMGN2 HNRNPA2B1 HNRNPA3 HNRNPC HNRNPK HNRNPR HPD HSD17B11 HSD17B12 HSP90AA1 HSPA1A HSPA1B HSPA8 HSPA9 HSPB1 HSPE1 HSPH1 IDH1 IFITM3 IGFBP1 ILF2 IMPDH2
ISCU ITFG1 ITGAV ITIH3 JTB KDM1A KIF5B KPNA2 KTN1 LAPTM4A LBR LDHA LOC100129361 LRIF1 LYZ MAGED1 MAPRE1 MARCKSL1 MATR3 MCFD2 MEA1 METTL9 MIF MIR1244-3 MLF2
MMADHC MMD MORF4L2 MPC1 MRPL3 MRPL33 MRPL39 MRPL4 MTCH2 MXRA7 MYL6 NAP1L1 NBR1 NCOA4 NDUFA1 NDUFB3 NDUFB4 NDUFB5 NDUFB8 NDUFC1 NDUFC2 NEDD8 NME1 NME1-NME2 NOMO2
NONO NOP14 NOP53 NPM1 NUCKS1 NUCLEOLIN NUP153 OAZ1 ORM1 OSBPL8 PABPC1 PABPC3 PAICS PARK7 PCCB PCLAF PCNA PDCD10 PDIA3 PDLIM1 PEDS1-UBE2V1 PEG10 PEG3 PFDN5 PFN1
PGAM1 PLPP3 PLS3 PNN PNRC2 POLR1D PPA1 PPIB PPIF PPP1CA PPP1CC PRDX6 PRKAR1A PRKCZ PRMT1 PRPF40A PSMA1 PSMA4 PSMA6 PSMB3 PSMB4 PSMB6 PSMC3 PSMC5 PSMD7
PSMF1 PTMA PTMAP5 PTP4A1 PTPRO QPRT RAB1A RAD23B RAN RBM39 RBMX RBP4 RELN RHOB RLIM RNASET2 RPA3 RPE RPL10 RPL11 RPL12 RPL13 RPL13AP6 RPL21 RPL22
RPL23 RPL24 RPL27 RPL27A RPL29 RPL35 RPL36AL RPL37 RPL4 RPL6 RPLP0 RPN2 RPP40 RPS15 RPS16 RPS17 RPS2 RPS20 RPS21 RPS25 RPS26 RPS27 RPS27A RPS27L RPS4X
RPS4Y1 RPS5 RPS7 RPS9 RPSA RSL24D1 RTCB SAA4 SARAF SCAND1 SCD SCFD1 SDHA SEC31A SEC62 SEH1L SEPHS2 SEPTIN2 SEPTIN9 SERBP1 SERINC1 SERP1 SERPINA1 SERPINA3 SERPINA6
SERPINA7 SERPIND1 SERPINF1 SET SETP4 SLC17A9 SLC25A13 SLC25A3 SLC25A5 SLC25A6 SLC2A2 SLC38A1 SLC38A2 SLC39A14 SLIRP SMARCA1 SNRPB SNRPB2 SNRPD1 SNRPG SNX5 SOD1 SOX9 SPCS1 SPTSSA
SQLE SRP14 SRP9 SRSF1 SSR1 SSR4 SSUH2 STAU1 SUMO2 SUPT4H1 TFPI TFRC THOC1 TIMM13 TM4SF1 TMBIM1 TMED9 TMEM258 TMSB10 TNFRSF1A TNS3 TOMM20 TOMM6 TOMM7 TOP1
TPD52L2 TRIM24 TSPAN6 TSPYL1 TUBA1C TUBB3 U2AF1 UBA52 UBB UFC1 UGP2 UQCR10 UQCR11 UQCRC2 UQCRFS1 UQCRH UQCRQ VAMP3 VDAC3 VPS26A VPS35 VPS54 WDR3 XBP1 YBX1
YWHAZ ZDHHC6 ZNF706 ZWINT

Gene list: GPLD1 OE human GSE4731 sample 2886
Study: GSE4731
